Organism: Homo sapiens
Source: Harmonizome dataset LINCS L1000 CMAP Signatures of Differentially Expressed Genes for Small Molecules
Set type: small molecule perturbation
Association: gene-small molecule associations by differential expression of gene following small molecule perturbation
Measurement: gene expression by L1000 assay

Increased expression (32):
1060P11.3, ARMCX2, BLNK, CAV1, CD9, CDKN1B, COL11A1, COL15A1, DDIT4, GALNT3, GREM1, HERPUD1, HMGCR, LRRC15, MMP1, MXRA5, NLGN4X, NUPR1, PCDH7, ROBO1, S100A8, S100A9, SCGB2A1, SCNN1A, SLC1A3,
SLC2A3, TFAP2B, TPBG, TRD, TRDV3, WNT5A, XIST

Decreased expression (17):
- FHL2 (four and a half LIM domains 2)
- CD151 (CD151 molecule (Raph blood group))
- SRGN (serglycin)
- PRKCA (protein kinase C alpha)
- TGFBI (transforming growth factor beta induced)
- PCDH9 (protocadherin 9)
- COCH (cochlin)
- AGTR1 (angiotensin II receptor type 1)
- CDH2 (cadherin 2)
- C2CD5 (C2 calcium dependent domain containing 5)
- TM4SF1 (transmembrane 4 L six family member 1)
- SRC (SRC proto-oncogene, non-receptor tyrosine kinase)
- POLD4 (DNA polymerase delta 4, accessory subunit)
- CHPT1 (choline phosphotransferase 1)
- TOX3 (TOX high mobility group box family member 3)
- CLU (clusterin)
- CST3 (cystatin C)

Gene list: BRD-K58479490_-666_HEPG2_6.0_h_10.0_um
